# AG-013608-6400

Organism: Homo sapiens
Source: Harmonizome dataset CMAP Signatures of Differentially Expressed Genes for Small Molecules
Set type: small molecule perturbation
Association: gene-small molecule associations by differential expression of gene following small molecule perturbation
Measurement: gene expression by microarray

Increased expression (98):
ADGRB2 APBA2 APC ARHGEF2 ASAP3 ATF5 BTF3P11 CA14 CA9 CACFD1 CARF CCNT2 CD58 CIB2 CNPY4 COMT CYP2D6 CYP4F2 DEPP1 DNAAF1 DST DZIP1 ECE1 ELSPBP1 ENOX2
ENTPD1 ESRRG EXOC6B FAS FLJ11292 FOLH1 FUT6 GABRB2 GRM1 HEMK1 HOXC10 HPX HUWE1 IGFLR1 IGHM IMPG2 ITGA7 ITIH2 JUND KCNIP1 KLRF1 KRT86 LEFTY1 LGALS8 LMNA
MAP2K7 MAP3K13 MAPRE3 MED16 MFAP3L MTA1 MXD4 NFATC1 NFKB2 NOTCH4 NR4A1 NRF1 OASL PAX8 PDCD2 PECAM1 PIK3IP1 PIP PLK3 PRKAR1B RHOT2 RNASE1 S100A3 SH3BP2 SIPA1L3
SLC22A17 SLC2A1 SLC4A5 SLC66A1 SPAM1 SPHK2 SPSB3 SRSF1 SSH3 STOML1 SVEP1 TAL1 TAOK2 TGFBI TJP3 TLN2 TMEM143 TRO USP20 VPS13A WAS XYLB ZNF646

Decreased expression (98):
- FRMD8 (FERM domain containing 8)
- ZBTB6 (zinc finger and BTB domain containing 6)
- MGAT4A (alpha-1,3-mannosyl-glycoprotein 4-beta-N-acetylglucosaminyltransferase A)
- ZNF205 (zinc finger protein 205)
- HGFAC (HGF activator)
- ONECUT2 (one cut homeobox 2)
- HCLS1 (hematopoietic cell-specific Lyn substrate 1)
- FCN1 (ficolin 1)
- CES3 (carboxylesterase 3)
- PACC1 (proton activated chloride channel 1)
- PIM2 (Pim-2 proto-oncogene, serine/threonine kinase)
- ZNF671 (zinc finger protein 671)
- PRDM14 (PR/SET domain 14)
- TUBA3C (tubulin alpha 3c)
- PMCHL1 (pro-melanin concentrating hormone like 1 (pseudogene))
- B4GALNT1 (beta-1,4-N-acetyl-galactosaminyltransferase 1)
- H1-4 (H1.4 linker histone, cluster member)
- ALOX12P2 (arachidonate 12-lipoxygenase pseudogene 2)
- LLPH (LLP homolog, long-term synaptic facilitation factor)
- OSGIN1 (oxidative stress induced growth inhibitor 1)
- LY6G6E (lymphocyte antigen 6 family member G6E (pseudogene))
- LAMC3 (laminin subunit gamma 3)
- OSMR (oncostatin M receptor)
- PCDH12 (protocadherin 12)
- UPK3B (uroplakin 3B)
- MRPS18C (mitochondrial ribosomal protein S18C)
- TCP10L3 (t-complex 10 like 3 (pseudogene))
- CCN2 (cellular communication network factor 2)
- SLC22A14 (solute carrier family 22 member 14)
- LINC00312 (long independently transcribed non-coding RNA 312)
- MPZ (myelin protein zero)
- TP53TG5 (TP53 target 5)
- PGAM2 (phosphoglycerate mutase 2)
- SKAP1 (src kinase associated phosphoprotein 1)
- CCN1 (cellular communication network factor 1)
- FKBP5 (FKBP prolyl isomerase 5)
- INHBB (inhibin subunit beta B)
- FLT4 (fms related receptor tyrosine kinase 4)
- AFAP1 (actin filament associated protein 1)
- DEPDC5 (DEP domain containing 5, GATOR1 subcomplex subunit)
- C1R (complement C1r)
- EAF2 (ELL associated factor 2)
- SOBP (sine oculis binding protein homolog)
- SERPINB2 (serpin family B member 2)
- MNMIP1 (manchette microtubule inner protein 1)
- HLX (H2.0 like homeobox)
- UCP1 (uncoupling protein 1)
- IFI30 (IFI30 lysosomal thiol reductase)
- MLNR (motilin receptor)
- MED31 (mediator complex subunit 31)
- SEMA4D (semaphorin 4D)
- SLC5A12 (solute carrier family 5 member 12)
- ERF (ETS2 repressor factor)
- SCN1B (sodium voltage-gated channel beta subunit 1)
- F7 (coagulation factor VII)
- RAB3D (RAB3D, member RAS oncogene family)
- VNN2 (vanin 2)
- PHF14 (PHD finger protein 14)
- SUV39H2 (SUV39H2 histone lysine methyltransferase)
- CSRNP3 (cysteine and serine rich nuclear protein 3)
- SCN9A (sodium voltage-gated channel alpha subunit 9)
- ZNF667 (zinc finger protein 667)
- ECM1 (extracellular matrix protein 1)
- H2AC16 (H2A clustered histone 16)
- OLFML2B (olfactomedin like 2B)
- PDE1C (phosphodiesterase 1C)
- TFF2 (trefoil factor 2)
- SYCP2 (synaptonemal complex protein 2)
- FBXO31 (F-box protein 31)
- P2RY6 (pyrimidinergic receptor P2Y6)
- EYA3 (EYA transcriptional coactivator and phosphatase 3)
- SULT2B1 (sulfotransferase family 2B member 1)
- ZNF480 (zinc finger protein 480)
- RGCC (regulator of cell cycle)
- KRT9 (keratin 9)
- TAF13 (TATA-box binding protein associated factor 13)
- H3C3 (H3 clustered histone 3)
- PREX2 (phosphatidylinositol-3,4,5-trisphosphate dependent Rac exchange factor 2)
- PGM5 (phosphoglucomutase 5)
- LMTK2 (lemur tail kinase 2)
- CCDC85C (coiled-coil domain containing 85C)
- SDS (serine dehydratase)
- HOXC5 (homeobox C5)
- ZNF350 (zinc finger protein 350)
- CD34 (CD34 molecule)
- HROB (homologous recombination factor with OB-fold)
- PCDHGA8 (protocadherin gamma subfamily A, 8)
- CACNA2D1 (calcium voltage-gated channel auxiliary subunit alpha2delta 1)
- TSPAN2 (tetraspanin 2)
- ZNF234 (zinc finger protein 234)
- CTC1 (CST telomere replication complex component 1)
- KDM8 (lysine demethylase 8 (putative))
- RASSF9 (Ras association domain family member 9)
- FAM204A (family with sequence similarity 204 member A)
- GJC1 (gap junction protein gamma 1)
- MATN3 (matrilin 3)
- SLC46A3 (solute carrier family 46 member 3)
- SMO (smoothened, frizzled class receptor)
